Gene list: hexylcaine-6244
Species: Homo sapiens
Database: Harmonizome dataset CMAP Signatures of Differentially Expressed Genes for Small Molecules
Set type: small molecule perturbation
Association: gene-small molecule associations by differential expression of gene following small molecule perturbation
Measurement: gene expression by microarray

Increased expression (100):
CACTIN SUGP2 IL4R TRAK1 APP MID1 SPTLC2 TLE4 GPC1 LINS1 PPP5C GLYR1 DDX11 SLC6A6 RALB IBSP SPRR2B PIGC OGFR AVL9 CTDP1 CDKAL1 CBX7 GLUL PLPP3
PGAP1 LOC730101 CYP2A6 NOTCH2 BMP4 SEMA6D NSD3 GNAZ CORO1B TMED2 TET3 SH3BP2 ADAM15 ALDH3B1 DCAF1 IL5RA KLF9 S100A13 SLC7A8 SLC16A3 RASAL2 TEX261 FXR2 PTPN21 NFE2L3
ATP2A3 TAT ALDOB PCDHGB5 LIG4 CASP9 BRF2 STX7 SUGP1 ICOSLG SSR1 H2AX NEDD9 ENPP4 LRRC61 RCAN1 RUNX1 SLC1A4 ACYP1 TMEM222 MTMR1 PMS2P3 IGL HOXC11 AOX1
GNAQ PIP4K2B VAMP2 PBX2 DNAJB4 PIP5K1C RETREG1 HMGCS1 FGFR2 ABHD17B MPP2 PDLIM7 TNFRSF21 MRPS12 MAP3K5 CYP26A1 EPB41L1 OVOL1 PSD4 TPMT SLC7A1 KLC2 MET ADAM17 BTD

Decreased expression (99):
- ETAA1 (ETAA1 activator of ATR kinase)
- FHOD1 (formin homology 2 domain containing 1)
- NDRG4 (NDRG family member 4)
- KCNMB4 (potassium calcium-activated channel subfamily M regulatory beta subunit 4)
- ARHGEF5 (Rho guanine nucleotide exchange factor 5)
- IRAK4 (interleukin 1 receptor associated kinase 4)
- ERCC5 (ERCC excision repair 5, endonuclease)
- S100A4 (S100 calcium binding protein A4)
- RWDD3 (RWD domain containing 3)
- IFT22 (intraflagellar transport 22)
- TFF2 (trefoil factor 2)
- COX6A2 (cytochrome c oxidase subunit 6A2)
- SCMH1 (Scm polycomb group protein homolog 1)
- SMR3A (submaxillary gland androgen regulated protein 3A)
- CENPC (centromere protein C)
- LY6G5C (lymphocyte antigen 6 family member G5C)
- RPL13P5 (ribosomal protein L13 pseudogene 5)
- LYRM9 (LYR motif containing 9)
- GATB (glutamyl-tRNA amidotransferase subunit B)
- TAF13 (TATA-box binding protein associated factor 13)
- CHST11 (carbohydrate sulfotransferase 11)
- UBXN6 (UBX domain protein 6)
- PIM2 (Pim-2 proto-oncogene, serine/threonine kinase)
- LAMA3 (laminin subunit alpha 3)
- TTC23 (tetratricopeptide repeat domain 23)
- USP5 (ubiquitin specific peptidase 5)
- FAM184A (family with sequence similarity 184 member A)
- SKIC2 (SKI2 subunit of superkiller complex)
- APBB3 (amyloid beta precursor protein binding family B member 3)
- CA11 (carbonic anhydrase 11 (inactive))
- BRAF (B-Raf proto-oncogene, serine/threonine kinase)
- PDE12 (phosphodiesterase 12)
- CPPED1 (calcineurin like phosphoesterase domain containing 1)
- PPIP5K1 (diphosphoinositol pentakisphosphate kinase 1)
- KIZ (kizuna centrosomal protein)
- CAMTA2 (calmodulin binding transcription activator 2)
- PRPH (peripherin)
- RGS19 (regulator of G protein signaling 19)
- ZNF219 (zinc finger protein 219)
- SLC4A8 (solute carrier family 4 member 8)
- PRSS16 (serine protease 16)
- SPSB1 (splA/ryanodine receptor domain and SOCS box containing 1)
- ZNF668 (zinc finger protein 668)
- VPS33A (VPS33A core subunit of CORVET and HOPS complexes)
- DOCK1 (dedicator of cytokinesis 1)
- ZNF767P (zinc finger family member 767, pseudogene)
- EYA2 (EYA transcriptional coactivator and phosphatase 2)
- ALOX12P2 (arachidonate 12-lipoxygenase pseudogene 2)
- IL15RA (interleukin 15 receptor subunit alpha)
- IL2 (interleukin 2)
- PLCXD1 (phosphatidylinositol specific phospholipase C X domain containing 1)
- ZNF586 (zinc finger protein 586)
- CDKL3 (cyclin dependent kinase like 3)
- ATAD3A (ATPase family AAA domain containing 3A)
- ABHD4 (abhydrolase domain containing 4, N-acyl phospholipase B)
- CIDEC (cell death inducing DFFA like effector c)
- GADD45G (growth arrest and DNA damage inducible gamma)
- SECTM1 (secreted and transmembrane 1)
- ACTL8 (actin like 8)
- ZNF473 (zinc finger protein 473)
- GFPT2 (glutamine--fructose-6-phosphate transaminase 2)
- SYCP2 (synaptonemal complex protein 2)
- MYO1E (myosin IE)
- TINF2 (TERF1 interacting nuclear factor 2)
- PARG (poly(ADP-ribose) glycohydrolase)
- PGP (phosphoglycolate phosphatase)
- PILRB (paired immunoglobin like type 2 receptor beta)
- SCGB2A2 (secretoglobin family 2A member 2)
- SULT2B1 (sulfotransferase family 2B member 1)
- H1-4 (H1.4 linker histone, cluster member)
- KCNK15 (potassium two pore domain channel subfamily K member 15)
- CAPN5 (calpain 5)
- ZNF571 (zinc finger protein 571)
- TMEM268 (transmembrane protein 268)
- GNL3LP1 (G protein nucleolar 3 like pseudogene 1)
- F8 (coagulation factor VIII)
- ASH1L (ASH1 like histone lysine methyltransferase)
- PPP1R13L (protein phosphatase 1 regulatory subunit 13 like)
- VEGFC (vascular endothelial growth factor C)
- VCPIP1 (valosin containing protein interacting protein 1)
- GTF3C5 (general transcription factor IIIC subunit 5)
- MTMR11 (myotubularin related protein 11)
- ZDHHC14 (zDHHC palmitoyltransferase 14)
- LRRC49 (leucine rich repeat containing 49)
- ORAI3 (ORAI calcium release-activated calcium modulator 3)
- FBXW12 (F-box and WD repeat domain containing 12)
- ERN2 (endoplasmic reticulum to nucleus signaling 2)
- RAB3IL1 (RAB3A interacting protein like 1)
- PADI1 (peptidyl arginine deiminase 1)
- ENTPD5 (ectonucleoside triphosphate diphosphohydrolase 5)
- ANKRD28 (ankyrin repeat domain 28)
- ZKSCAN3 (zinc finger with KRAB and SCAN domains 3)
- ROBO1 (roundabout guidance receptor 1)
- DDX54 (DEAD-box helicase 54)
- CLN6 (CLN6 transmembrane ER protein)
- MATCAP2 (microtubule associated tyrosine carboxypeptidase 2)
- FLVCR2 (FLVCR choline and putative heme transporter 2)
- DNM1 (dynamin 1)
- ATP8B1 (ATPase phospholipid transporting 8B1)
